Gene set: CRCGN015_HEPG2_48H:A15
Species: Homo sapiens
Database: Harmonizome dataset Carcinogenome Chemical Perturbation Carcinogenicity Signatures
Description: 2-amino-5-(5-nitro-2-furyl)-1,3,4-thiadiazole 10.72 um perturbation at 48 h in HEPG2 (Carcinogenome)
Set type: small molecule perturbation
Association: gene-small molecule perturbation associations by differential expression of gene following small molecule perturbation
Measurement: gene expression by L1000 assay

Increased expression (48):
ADGRE5, TXNRD1, PWP2, ABHD4, TRIB1, SQSTM1, TOMM34, ALG3, CTSL, INPP1, SBNO1, CEBPZ, IER3, PCCB, TRMT61B, CASP2, UGDH, WDR12, NSF, MYC, KEAP1, RHOF, ABCB6, TERF2IP, VRK2,
YY1AP1, AK6, KLHL21, MRPS22, NUDT9, CLPX, BLVRA, SERPINB1, RRP9, COPG1, CASC3, RIOX2, SLC35F2, MKLN1, PPRC1, TSPAN14, GCLM, CRYBG3, TLE3, AARSD1, NLRP2B, PALS2, MAPK13

Decreased expression (28):
- IL17RB (interleukin 17 receptor B)
- DNAJC15 (DnaJ heat shock protein family (Hsp40) member C15)
- DHRS7 (dehydrogenase/reductase 7)
- BNIP3L (BCL2 interacting protein 3 like)
- PRPF4 (pre-mRNA splicing tri-snRNP complex factor PRPF4)
- HMGCR (3-hydroxy-3-methylglutaryl-CoA reductase)
- TBC1D31 (TBC1 domain family member 31)
- BPHL (biphenyl hydrolase like)
- HMGCS1 (3-hydroxy-3-methylglutaryl-CoA synthase 1)
- TF (transferrin)
- IGFBP7 (insulin like growth factor binding protein 7)
- NUSAP1 (nucleolar and spindle associated protein 1)
- CA8 (carbonic anhydrase 8 (inactive))
- PROZ (protein Z, vitamin K dependent plasma glycoprotein)
- NFKBIA (NFKB inhibitor alpha)
- CCNB1 (cyclin B1)
- RNF19A (ring finger protein 19A, RBR E3 ubiquitin protein ligase)
- MKNK1 (MAPK interacting serine/threonine kinase 1)
- ALAD (aminolevulinate dehydratase)
- RIPPLY3 (ripply transcriptional repressor 3)
- UFM1 (ubiquitin fold modifier 1)
- CES3 (carboxylesterase 3)
- GDPD5 (glycerophosphodiester phosphodiesterase domain containing 5)
- GUSB (glucuronidase beta)
- NEUROD6 (neuronal differentiation 6)
- TMEM212 (transmembrane protein 212)
- APBB3 (amyloid beta precursor protein binding family B member 3)
- CYP51A1 (cytochrome P450 family 51 subfamily A member 1)
